Gene list: BRD-K37687095_AZD-8330_MCF10A_3_h_0.04_um
Species: Homo sapiens
Database: Harmonizome dataset LINCS L1000 CMAP Signatures of Differentially Expressed Genes for Small Molecules
Set type: small molecule perturbation
Association: gene-small molecule associations by differential expression of gene following small molecule perturbation
Measurement: gene expression by L1000 assay

Increased expression (39):
- SMAD6 (SMAD family member 6)
- PDZRN3 (PDZ domain containing ring finger 3)
- NEAT1 (nuclear paraspeckle assembly transcript 1)
- COL11A1 (collagen type XI alpha 1 chain)
- MAN1A1 (mannosidase alpha class 1A member 1)
- BTG1 (BTG anti-proliferation factor 1)
- MAN1C1 (mannosidase alpha class 1C member 1)
- OSR2 (odd-skipped related transciption factor 2)
- CRIP1 (cysteine rich protein 1)
- DACT1 (dishevelled binding antagonist of beta catenin 1)
- TSPAN7 (tetraspanin 7)
- 1060P11.3
- PAPSS2 (3'-phosphoadenosine 5'-phosphosulfate synthase 2)
- TYRP1 (tyrosinase related protein 1)
- KIF5C (kinesin family member 5C)
- MFAP3L (microfibril associated protein 3 like)
- TSC22D3 (TSC22 domain family member 3)
- CSGALNACT1 (chondroitin sulfate N-acetylgalactosaminyltransferase 1)
- GPNMB (glycoprotein nmb)
- CEACAM6 (CEA cell adhesion molecule 6)
- CYP4B1 (cytochrome P450 family 4 subfamily B member 1)
- FGFR3 (fibroblast growth factor receptor 3)
- CLIC3 (CLIC family member 3)
- ID2 (inhibitor of DNA binding 2)
- GPRC5B (G protein-coupled receptor class C group 5 member B)
- PROM1 (prominin 1)
- HPGD (15-hydroxyprostaglandin dehydrogenase)
- KMO (kynurenine 3-monooxygenase)
- VAV3 (vav guanine nucleotide exchange factor 3)
- QPRT (quinolinate phosphoribosyltransferase)
- RGS2 (regulator of G protein signaling 2)
- LPAR6 (lysophosphatidic acid receptor 6)
- ANK3 (ankyrin 3)
- PCP4 (Purkinje cell protein 4)
- GREM1 (gremlin 1, DAN family BMP antagonist)
- SESN1 (sestrin 1)
- ADAM10 (ADAM metallopeptidase domain 10)
- ITM2C (integral membrane protein 2C)
- EMP2 (epithelial membrane protein 2)

Decreased expression (55):
- MYC (MYC proto-oncogene, bHLH transcription factor)
- TGFBR2 (transforming growth factor beta receptor 2)
- KRT17 (keratin 17)
- HBEGF (heparin binding EGF like growth factor)
- EGR1 (early growth response 1)
- JAG1 (jagged canonical Notch ligand 1)
- JADE2 (jade family PHD finger 2)
- TM4SF1 (transmembrane 4 L six family member 1)
- STX1A (syntaxin 1A)
- KRT18 (keratin 18)
- SDC4 (syndecan 4)
- MBOAT7 (membrane bound acylglycerophosphatidylinositol O-acyltransferase MBOAT7)
- LXN (latexin)
- IL1RN (interleukin 1 receptor antagonist)
- NNMT (nicotinamide N-methyltransferase)
- SOX9 (SRY-box transcription factor 9)
- SLC16A3 (solute carrier family 16 member 3)
- ETV5 (ETS variant transcription factor 5)
- CTNND1 (catenin delta 1)
- CXCL8 (C-X-C motif chemokine ligand 8)
- CXCL13 (C-X-C motif chemokine ligand 13)
- NET1 (neuroepithelial cell transforming 1)
- UAP1 (UDP-N-acetylglucosamine pyrophosphorylase 1)
- TGFA (transforming growth factor alpha)
- TNC (tenascin C)
- PDLIM4 (PDZ and LIM domain 4)
- CD24 (CD24 molecule)
- GALNT3 (polypeptide N-acetylgalactosaminyltransferase 3)
- LYZ (lysozyme)
- DUSP4 (dual specificity phosphatase 4)
- HMGA2 (high mobility group AT-hook 2)
- TGFB1 (transforming growth factor beta 1)
- TACSTD2 (tumor associated calcium signal transducer 2)
- ZFP36L1 (ZFP36 like 1 zinc finger CCCH-type)
- SPP1 (secreted phosphoprotein 1)
- PLAUR (plasminogen activator, urokinase receptor)
- CSTA (cystatin A)
- F2RL1 (F2R like trypsin receptor 1)
- NAV2 (neuron navigator 2)
- PHLDA2 (pleckstrin homology like domain family A member 2)
- PTPRE (protein tyrosine phosphatase receptor type E)
- HHEX (hematopoietically expressed homeobox)
- SERPINB1 (serpin family B member 1)
- DUSP6 (dual specificity phosphatase 6)
- MET (MET proto-oncogene, receptor tyrosine kinase)
- HK2 (hexokinase 2)
- MAFF (MAF bZIP transcription factor F)
- CCND1 (cyclin D1)
- F3 (coagulation factor III, tissue factor)
- FOSL1 (FOS like 1, AP-1 transcription factor subunit)
- ARHGEF2 (Rho/Rac guanine nucleotide exchange factor 2)
- IER3 (immediate early response 3)
- MMP7 (matrix metallopeptidase 7)
- CST3 (cystatin C)
- KRT14 (keratin 14)
